Gene list: Pentamidine (isethionate)_HT-29
Species: Homo sapiens
Database: Harmonizome dataset Tahoe Therapeutics Tahoe 100M Perturbation Atlas
Description: Pentamidine (isethionate) perturbation in HT-29 cell line (Tahoe Therapeutics)
Set type: drug perturbation
Association: gene-drug perturbation associations by differential expression of gene following drug perturbation
Measurement: gene expression by RNA-seq

Increased expression (100):
- HSP90AB1 (heat shock protein 90 alpha family class B member 1)
- VCL (vinculin)
- ADARB1 (adenosine deaminase RNA specific B1)
- FTL (ferritin light chain)
- INTS6 (integrator complex subunit 6)
- HSP90B1 (heat shock protein 90 beta family member 1)
- GPRC5A (G protein-coupled receptor class C group 5 member A)
- PCBP2 (poly(rC) binding protein 2)
- HSP90AA1 (heat shock protein 90 alpha family class A member 1)
- MCL1 (MCL1 apoptosis regulator, BCL2 family member)
- NFAT5 (nuclear factor of activated T cells 5)
- AREG (amphiregulin)
- SMAD3 (SMAD family member 3)
- DSCAM (DS cell adhesion molecule)
- VMP1 (vacuole membrane protein 1)
- RPL21 (ribosomal protein L21)
- RPL23 (ribosomal protein L23)
- VIM (vimentin)
- PLEC (plectin)
- TOP2A (DNA topoisomerase II alpha)
- HNRNPA2B1 (heterogeneous nuclear ribonucleoprotein A2/B1)
- ARHGAP23 (Rho GTPase activating protein 23)
- B2M (beta-2-microglobulin)
- RPS12 (ribosomal protein S12)
- ITGB1 (integrin subunit beta 1)
- RPL37A (ribosomal protein L37a)
- RPLP2 (ribosomal protein lateral stalk subunit P2)
- BRD2 (bromodomain containing 2)
- TRA2A (transformer 2 alpha homolog)
- MYH9 (myosin heavy chain 9)
- TSC22D2 (TSC22 domain family member 2)
- CTBP2 (C-terminal binding protein 2)
- HIVEP2 (HIVEP zinc finger 2)
- GOLGA4 (golgin A4)
- PABPC1 (poly(A) binding protein cytoplasmic 1)
- SLC2A1 (solute carrier family 2 member 1)
- SUCO (SUN domain containing ossification factor)
- YBX1 (Y-box binding protein 1)
- RTN4 (reticulon 4)
- HNRNPH1 (heterogeneous nuclear ribonucleoprotein H1)
- CCNYL1 (cyclin Y like 1)
- MSN (moesin)
- CCNL1 (cyclin L1)
- HNRNPA1 (heterogeneous nuclear ribonucleoprotein A1)
- RPS3 (ribosomal protein S3)
- APLP2 (amyloid beta precursor like protein 2)
- MYOF (myoferlin)
- EPS8L1 (EPS8 signaling adaptor L1)
- HSD17B2 (hydroxysteroid 17-beta dehydrogenase 2)
- RPL31 (ribosomal protein L31)
- LUC7L3 (LUC7 like 3 pre-mRNA splicing factor)
- CEMIP2 (cell migration inducing hyaluronidase 2)
- RPS2 (ribosomal protein S2)
- EZR (ezrin)
- RPL9 (ribosomal protein L9)
- RPS17 (ribosomal protein S17)
- KTN1 (kinectin 1)
- MT2A (metallothionein 2A)
- SET (SET nuclear proto-oncogene)
- GBE1 (1,4-alpha-glucan branching enzyme 1)
- PPP1R15A (protein phosphatase 1 regulatory subunit 15A)
- ATAD2 (ATPase family AAA domain containing 2)
- VEGFA (vascular endothelial growth factor A)
- STK24 (serine/threonine kinase 24)
- ABTB2 (ankyrin repeat and BTB domain containing 2)
- PPFIBP1 (PPFIB scaffold protein 1)
- RNF145 (ring finger protein 145)
- SPRED2 (sprouty related EVH1 domain containing 2)
- FN1 (fibronectin 1)
- FLNA (filamin A)
- RPS29 (ribosomal protein S29)
- NTN4 (netrin 4)
- CCDC200 (coiled-coil domain containing 200)
- SMC4 (structural maintenance of chromosomes 4)
- PPP1R12A (protein phosphatase 1 regulatory subunit 12A)
- POLR2A (RNA polymerase II subunit A)
- RBM39 (RNA binding motif protein 39)
- SHB (SH2 domain containing adaptor protein B)
- FOSL1 (FOS like 1, AP-1 transcription factor subunit)
- RPS19 (ribosomal protein S19)
- KMT2E (lysine methyltransferase 2E (inactive))
- HOMER1 (homer scaffold protein 1)
- RPL5 (ribosomal protein L5)
- TMEM41B (transmembrane protein 41B)
- PRR5L (proline rich 5 like)
- TNFRSF21 (TNF receptor superfamily member 21)
- UBA6 (ubiquitin like modifier activating enzyme 6)
- USP47 (ubiquitin specific peptidase 47)
- NAP1L1 (nucleosome assembly protein 1 like 1)
- MYL6 (myosin light chain 6)
- FHIP1A (FHF complex subunit HOOK interacting protein 1A)
- LRCH1 (leucine rich repeats and calponin homology domain containing 1)
- ATP1B3 (ATPase Na+/K+ transporting subunit beta 3)
- ARF4 (ARF GTPase 4)
- WNK1 (WNK lysine deficient protein kinase 1)
- TMBIM6 (transmembrane BAX inhibitor motif containing 6)
- CTNNB1 (catenin beta 1)
- ITPRID2 (ITPR interacting domain containing 2)
- FBXO32 (F-box protein 32)
- CUL3 (cullin 3)

Decreased expression (100):
- FRY (FRY microtubule binding protein)
- SLC12A2 (solute carrier family 12 member 2)
- TPT1 (tumor protein, translationally-controlled 1)
- ATP1B1 (ATPase Na+/K+ transporting subunit beta 1)
- AHNAK (AHNAK nucleoprotein)
- MYH14 (myosin heavy chain 14)
- CD55 (CD55 molecule (Cromer blood group))
- KRT18 (keratin 18)
- ZMYND8 (zinc finger MYND-type containing 8)
- SAMD12 (sterile alpha motif domain containing 12)
- GMDS (GDP-mannose 4,6-dehydratase)
- KRT20 (keratin 20)
- PGK1 (phosphoglycerate kinase 1)
- AGAP1 (ArfGAP with GTPase domain, ankyrin repeat and PH domain 1)
- MMP7 (matrix metallopeptidase 7)
- LOC102724023 (glutamine amidotransferase class 1 domain containing 3B)
- PTPRK (protein tyrosine phosphatase receptor type K)
- TMC5 (transmembrane channel like 5)
- NDRG1 (N-myc downstream regulated 1)
- MAML3 (mastermind like transcriptional coactivator 3)
- SCD (stearoyl-CoA desaturase)
- CCSER1 (coiled-coil serine rich protein 1)
- DIAPH2 (diaphanous related formin 2)
- KRT8 (keratin 8)
- ZBTB20 (zinc finger and BTB domain containing 20)
- ITPKC (inositol-trisphosphate 3-kinase C)
- PATJ (PATJ crumbs cell polarity complex component)
- NECTIN2 (nectin cell adhesion molecule 2)
- B4GALT5 (beta-1,4-galactosyltransferase 5)
- HSPA5 (heat shock protein family A (Hsp70) member 5)
- GFPT1 (glutamine--fructose-6-phosphate transaminase 1)
- KRT19 (keratin 19)
- NSMCE2 (NSE2 SUMO ligase component of SMC5/6 complex)
- ACACA (acetyl-CoA carboxylase alpha)
- JUN (Jun proto-oncogene, AP-1 transcription factor subunit)
- NAALADL2 (N-acetylated alpha-linked acidic dipeptidase like 2)
- ANXA2 (annexin A2)
- PTK2 (protein tyrosine kinase 2)
- S100A6 (S100 calcium binding protein A6)
- SNTB1 (syntrophin beta 1)
- PRKN (parkin RBR E3 ubiquitin protein ligase)
- TRIB1 (tribbles pseudokinase 1)
- PTMA (prothymosin alpha)
- LAMA4 (laminin subunit alpha 4)
- ACTG1 (actin gamma 1)
- RAD21 (RAD21 cohesin complex component)
- FNDC3B (fibronectin type III domain containing 3B)
- POF1B (POF1B actin binding protein)
- SLC45A4 (solute carrier family 45 member 4)
- EIF4G3 (eukaryotic translation initiation factor 4 gamma 3)
- RRBP1 (ribosome binding protein 1)
- CD2AP (CD2 associated protein)
- DGKH (diacylglycerol kinase eta)
- ETV6 (ETS variant transcription factor 6)
- RNF213 (ring finger protein 213)
- NF1 (neurofibromin 1)
- TM4SF4 (transmembrane 4 L six family member 4)
- PITPNC1 (phosphatidylinositol transfer protein cytoplasmic 1)
- TMEM123 (transmembrane protein 123)
- TMEM45B (transmembrane protein 45B)
- PLAUR (plasminogen activator, urokinase receptor)
- GCC2 (GRIP and coiled-coil domain containing 2)
- CEACAM1 (CEA cell adhesion molecule 1)
- ACTN4 (actinin alpha 4)
- BAIAP2L1 (BAR/IMD domain containing adaptor protein 2 like 1)
- SOX4 (SRY-box transcription factor 4)
- HDLBP (high density lipoprotein binding protein)
- GNPDA1 (glucosamine-6-phosphate deaminase 1)
- PRELID2 (PRELI domain containing 2)
- ABCC3 (ATP binding cassette subfamily C member 3)
- TRAPPC9 (trafficking protein particle complex subunit 9)
- TRIM56 (tripartite motif containing 56)
- PPARD (peroxisome proliferator activated receptor delta)
- NPC1 (NPC intracellular cholesterol transporter 1)
- FTH1 (ferritin heavy chain 1)
- LCN2 (lipocalin 2)
- EXOC4 (exocyst complex component 4)
- MAL2 (mal, T cell differentiation protein 2)
- SLC7A1 (solute carrier family 7 member 1)
- SEMA4B (semaphorin 4B)
- PARP4 (poly(ADP-ribose) polymerase family member 4)
- IQGAP1 (IQ motif containing GTPase activating protein 1)
- SERPINA1 (serpin family A member 1)
- TMTC2 (transmembrane O-mannosyltransferase targeting cadherins 2)
- SDC4 (syndecan 4)
- KLF5 (KLF transcription factor 5)
- CUX1 (cut like homeobox 1)
- ID1 (inhibitor of DNA binding 1)
- LYZ (lysozyme)
- RPS24 (ribosomal protein S24)
- PARP14 (poly(ADP-ribose) polymerase family member 14)
- PAPSS2 (3'-phosphoadenosine 5'-phosphosulfate synthase 2)
- IGF1R (insulin like growth factor 1 receptor)
- PLOD2 (procollagen-lysine,2-oxoglutarate 5-dioxygenase 2)
- GNGT1 (G protein subunit gamma transducin 1)
- ITGA1 (integrin subunit alpha 1)
- GAPDH (glyceraldehyde-3-phosphate dehydrogenase)
- KLK10 (kallikrein related peptidase 10)
- ASPH (aspartate beta-hydroxylase)
- PDE4D (phosphodiesterase 4D)
